Organism: Homo sapiens
Source: Harmonizome dataset Tahoe Therapeutics Tahoe 100M Perturbation Atlas
Set type: drug perturbation
Association: gene-drug perturbation associations by differential expression of gene following drug perturbation
Measurement: gene expression by RNA-seq

Increased expression (100):
- CXCL8 (C-X-C motif chemokine ligand 8)
- MT2A (metallothionein 2A)
- SLTM (SAFB like transcription modulator)
- STC1 (stanniocalcin 1)
- HSP90AA1 (heat shock protein 90 alpha family class A member 1)
- GPRC5A (G protein-coupled receptor class C group 5 member A)
- CALM1 (calmodulin 1)
- AREG (amphiregulin)
- AKAP12 (A-kinase anchoring protein 12)
- YBX3 (Y-box binding protein 3)
- NSUN6 (NOP2/Sun RNA methyltransferase 6)
- RPS3 (ribosomal protein S3)
- GOLGB1 (golgin B1)
- CD55 (CD55 molecule (Cromer blood group))
- ASPH (aspartate beta-hydroxylase)
- HNRNPA2B1 (heterogeneous nuclear ribonucleoprotein A2/B1)
- LAMC2 (laminin subunit gamma 2)
- THSD4 (thrombospondin type 1 domain containing 4)
- BZW1 (basic leucine zipper and W2 domains 1)
- ATP2B1 (ATPase plasma membrane Ca2+ transporting 1)
- ITGA2 (integrin subunit alpha 2)
- BLZF1 (basic leucine zipper nuclear factor 1)
- HSPA8 (heat shock protein family A (Hsp70) member 8)
- B2M (beta-2-microglobulin)
- APLP2 (amyloid beta precursor like protein 2)
- HSP90AB1 (heat shock protein 90 alpha family class B member 1)
- EIF2AK2 (eukaryotic translation initiation factor 2 alpha kinase 2)
- ABL2 (ABL proto-oncogene 2, non-receptor tyrosine kinase)
- KTN1 (kinectin 1)
- IFI6 (interferon alpha inducible protein 6)
- NFKB1 (nuclear factor kappa B subunit 1)
- LMO7 (LIM domain 7)
- DOCK1 (dedicator of cytokinesis 1)
- EGR1 (early growth response 1)
- TMF1 (TATA element modulatory factor 1)
- ERRFI1 (ERBB receptor feedback inhibitor 1)
- LAMB3 (laminin subunit beta 3)
- TRIP12 (thyroid hormone receptor interactor 12)
- TJP1 (tight junction protein 1)
- HIVEP2 (HIVEP zinc finger 2)
- NR4A3 (nuclear receptor subfamily 4 group A member 3)
- ETS1 (ETS proto-oncogene 1, transcription factor)
- BRD2 (bromodomain containing 2)
- AKAP9 (A-kinase anchoring protein 9)
- GBE1 (1,4-alpha-glucan branching enzyme 1)
- EFNA5 (ephrin A5)
- PLOD2 (procollagen-lysine,2-oxoglutarate 5-dioxygenase 2)
- TPM3 (tropomyosin 3)
- PITPNC1 (phosphatidylinositol transfer protein cytoplasmic 1)
- STAT1 (signal transducer and activator of transcription 1)
- YWHAB (tyrosine 3-monooxygenase/tryptophan 5-monooxygenase activation protein beta)
- EZR (ezrin)
- RALGAPA2 (Ral GTPase activating protein catalytic subunit alpha 2)
- MSN (moesin)
- SON (SON DNA and RNA binding protein)
- SLC38A2 (solute carrier family 38 member 2)
- JUN (Jun proto-oncogene, AP-1 transcription factor subunit)
- SEC61G (SEC61 translocon subunit gamma)
- PRRC2C (proline rich coiled-coil 2C)
- ARIH1 (ariadne RBR E3 ubiquitin protein ligase 1)
- NPM1 (nucleophosmin 1)
- SAMD4A (sterile alpha motif domain containing 4A)
- DSCAM (DS cell adhesion molecule)
- FOS (Fos proto-oncogene, AP-1 transcription factor subunit)
- ENO1 (enolase 1)
- SMARCA5 (SNF2 related chromatin remodeling ATPase 5)
- DSPP (dentin sialophosphoprotein)
- NAP1L1 (nucleosome assembly protein 1 like 1)
- ITSN2 (intersectin 2)
- RBM25 (RNA binding motif protein 25)
- GOLGA4 (golgin A4)
- FAM107B (family with sequence similarity 107 member B)
- SP100 (SP100 nuclear body protein)
- PMM2 (phosphomannomutase 2)
- PHLDB2 (pleckstrin homology like domain family B member 2)
- LANCL2 (LanC like glutathione S-transferase 2)
- MACC1 (MET transcriptional regulator MACC1)
- TPM4 (tropomyosin 4)
- SFPQ (splicing factor proline and glutamine rich)
- PPP1R15A (protein phosphatase 1 regulatory subunit 15A)
- BNIP3L (BCL2 interacting protein 3 like)
- PARP14 (poly(ADP-ribose) polymerase family member 14)
- EXT1 (exostosin glycosyltransferase 1)
- SIK3 (SIK family kinase 3)
- AKAP13 (A-kinase anchoring protein 13)
- NEDD4L (NEDD4 like E3 ubiquitin protein ligase)
- DST (dystonin)
- CCNL1 (cyclin L1)
- ITGB1 (integrin subunit beta 1)
- TMEM263 (transmembrane protein 263)
- SRRM2 (serine/arginine repetitive matrix 2)
- YTHDC1 (YTH N6-methyladenosine RNA binding protein C1)
- MKNK2 (MAPK interacting serine/threonine kinase 2)
- LPP (LIM domain containing preferred translocation partner in lipoma)
- DDX5 (DEAD-box helicase 5)
- NR4A1 (nuclear receptor subfamily 4 group A member 1)
- FAM13A (family with sequence similarity 13 member A)
- SEMA3C (semaphorin 3C)
- ROCK1 (Rho associated coiled-coil containing protein kinase 1)
- ATP1B3 (ATPase Na+/K+ transporting subunit beta 3)

Decreased expression (100):
EGFR, ERO1A, GAPDH, TMSB10, FTH1, TMEM165, PTPRM, LRP1B, PHLDA1, RPLP1, CES1, CAMTA1, WASF2, SEMA4B, RPS25, KCMF1, FTL, PLEC, TPT1, RPS24, GRAMD1B, ARHGAP32, TXNRD1, WDR45B, PPFIA1,
ABLIM1, ANXA2, OSMR, TOP1, RBPJ, RPS23, GCLC, BRWD1, PKM, GSK3B, ARFGEF2, AP1S3, SEPTIN2, SCD, TPD52, MARF1, ANKRD10, SEC31A, UVRAG, PDE4D, PDE8A, GPC6, RICTOR, RAB10, POLR2A,
RPL35A, RNF145, H1-0, AKR1C1, NDRG1, ARID2, GM2A, NGLY1, PATJ, HMGA1, LOC112694756, RAP1B, SMURF1, RPL31, VDAC1, MARK3, NDE1, SLC7A11, B3GNT5, HSPA5, CAPZA2, PTMA, MGAT4C, ROBO1, TKT,
GNAS, USP34, PER1, KDM2A, DDX17, BIRC6, CELSR1, RPS16, SREBF2, BRWD3, CEACAM6, STRN3, TSC22D2, INTS6, UBE2D3, BAIAP2L1, ZMYM2, PM20D1, AGO2, KANSL1, ATG14, ACTG1, CAMK2D, RAB27B, GNPDA1

Gene set: Goserelin (acetate)_NCI-H1573
Goserelin (acetate) perturbation in NCI-H1573 cell line (Tahoe Therapeutics)
